# BRD-K36170758

Organism: Homo sapiens
Source: Harmonizome dataset LINCS L1000 CMAP Chemical Perturbation Consensus Signatures
Set type: small molecule perturbation
Association: gene-small molecule associations by differential expression of gene following small molecule perturbation
Measurement: gene expression by L1000 assay

Increased expression (181):
RPL37 RPL6 SUPT7L DDX5 WDFY3 LINC00667 UBE3A FAM174B APOLD1 EIF4G2 STX6 CPEB3 ZC3H11A LYPD3 S100PBP NBEA THUMPD1 ZNF268 CCSER2 WWP1 SLC16A2 TMEM35A ALDH5A1 ALG13 SETD6
GSTCD MTMR9 CREBBP PRDM10 GOLGA1 RBM41 PIEZO2 APOL6 THAP10 PHIP MAGI2 RPL31 DDX17 ENTPD4 CILP ZHX2 NUP153 KLHL3 MCCC2 LEPROTL1 RO60 RALYL BICRAL MIA3 JADE1
RPS27 KCNAB1 HMBOX1 PLXNC1 PIGV AGTR1 STAU2 RPRD2 KCNJ2 ZNF180 SRPK1 CRTC3 PDZRN4 BCL9 SP2 NF1 LRCH1 ATAD2B SGPL1 KCND3 ASXL2 ACADSB ZNF236 ZFYVE26 RCAN2
BAZ2B NACA PATZ1 EHD3 GABRG2 ARHGEF12 PSME3IP1 CSTF2T ADAM22 RAB5B RPL30 ZNF532 POLR3E HECW1 DENND1B SIRT1 DCLK1 ARHGAP5 KAT7 IL20RA ZNF318 PRKAR1A RPS24 OR10H3 CRNKL1
RPS15 MARF1 UBQLN2 VPS13C PHF8 AKAP10 TNKS CFB NCOA1 TBX3 SETD1B RNGTT C2orf42 KCNMB3 CDK14 ADAM23 RPS4X TRMT1L REV1 APPL1 RPS29 ZNF84 AUTS2 NACA4P ARAP2
CREBL2 CNOT1 MAP2K4 PBLD PIKFYVE GABRA4 KCTD3 NR4A2 GAS2 C1S DMXL1 KLHL20 MED23 CCL4 AAK1 CACNA1A MAU2 ZEB2 FAM13B RABL3 SLC24A1 SAYSD1 NAT2 RPS6KC1 NTRK3
CBX5 CROT ANGEL2 RPS18 DELE1 C2CD5 C5 CSAD BMPR1A PPFIBP2 BRD8 NEMF MYRIP PLXDC1 TOPBP1 MDC1 CYP2B6 CAPRIN2 TTBK2 ARFGEF2 STS PBX1 NKG7 DNAJC16 CDH1
ITSN2 TPT1 SPG11 MAN1C1 SLC4A7 RECK

Decreased expression (458):
UBE2S, RPS6KB2, U2AF1, CCDC85B, DLST, EMD, ISOC2, KDM5B, PEX16, PITPNM1, TWF2, OBSCN, RNF126, NTN3, UCP3, POLR2L, CHRNG, PPP1CA, YKT6, AP1S1, PDCD1, MOSPD3, DYRK1B, EEF1AKMT2, TLX2,
KRT3, NCAPH2, ADISSP, RETSAT, SAA3P, RCC1, MICA, KCNQ4, POU3F4, GUK1, PDAP1, KCNG2, CRLF1, ANKRD2, COX6A2, AAMP, PFDN6, RS1, TRIM15, LLGL1, CDC37, PNMA3, MAFK, POU2F2, MECR,
CRACDL, ADGRB1, ERCC2, DUX4L8, ZFPL1, ST6GALNAC4, LIMK1, ARPC1B, AP2S1, CPNE7, ASIC4, SSNA1, TCAP, SIX5, UBE2M, SSTR5, NKX2-8, PRDM8, HOXD12, CLASRP, ROBO3, RAC3, CAPZB, NPM3, MVD,
CLDN9, DAPK3, SLC39A4, GIPR, CACNA1B, TONSL, PYY, NSMF, PLPPR3, HNRNPUL2, PNPLA2, SPAG8, DCUN1D2, ZSCAN2, GALR2, AKT2, PPP4C, TMED9, TRNAU1AP, AGAP2, NPAS1, SGCA, BET1L, OTUD7B, MAX,
IL3RA, HNF1A, POLDIP2, EXTL1, MAPKAP1, ADAMTS7, MORN1, PSPN, TMEM160, NOP14-AS1, PSMD13, LRCH4, GNB2, STMN3, HNRNPA0, EVX1, MAPK8IP1, GIPC1, AIRE, RAB5C, MIIP, CES1P1, ARF5, PIP5K1A, H2BC11,
CBR1, RHOC, GPR37L1, ACTR5, ADAM15, FUT7, KIF1C, LRRC42, TAOK2, OPRL1, CORT, GPR68, OXCT2, CEBPA, RECQL4, HRAS, FAM182A, FADS3, DDX51, CYP2W1, WDR62, MAP4K2, DNM2, CCDC40, MRPL12,
CASS4, TFAP2B, SLC18A3, GRTP1, CBARP, AGER, TUBA4B, ANXA6, LSM14B, P2RX3, CDKN1C, RER1, PRR7, OR3A2, SEC13, PRMT1, ELOA2, TUT1, PTK7, CLPTM1, SLC50A1, YIF1A, KCNQ1DN, CEBPE, BAX,
DNASE2, ZNRD2, POFUT1, GBX2, SLC9A3, MPST, ERF, POLD2, CABP2, CCND3, ARMC7, RYR1, TNNC1, GNAI2, ARL6IP4, FGF6, SYMPK, TMEM59L, NKX6-1, NFKBIL1, SLC26A1, ROBO4, BOK, KCNF1, ZNF205,
PCDHA10, RAB40C, SNAPC2, CCAR2, POLR2J, NKX2-5, LSM4, RGS10, DNAH17, PLCB3, EPN1, ANKRD53, BAK1, IGF2-AS, GUCA2A, RAC2, SDHAF1, PCYT2, MLF1, KCNG1, CRYBB2, LPCAT3, TRIM25, IRF5, KCNK13,
DEFA6, TBX10, MYH13, SAC3D1, STK11, KANK3, A4GALT, UBTD1, TSR3, VCX2, CAPN11, IBSP, MAP3K10, GRAP2, PMM1, DTX3, ATP13A2, GUCA2B, GRK1, GJA8, USP39, FBXO24, CFAP410, RRP9, ABCB8,
MRAS, FZR1, ZFTRAF1, RAPGEF1, NOVA2, GADD45GIP1, NMUR1, POLD1, NDUFS7, GRAP, GP1BB, MRPL23, LSM7, PRSS50, SLC16A8, PAFAH1B3, HIF3A, NCBP2, PYY2, CDKN2D, EDF1, CLCN2, ALKBH4, DHCR7, ADAMTS13,
ALPI, DGAT1, MBD3, CHAF1B, FOXJ1, TMBIM1, CXCR5, MNMIP1, UCKL1, S100A5, STK16, GRK2, TULP1, CA3, HS6ST1, PITX3, CSF2RA, CYTH3, GHSR, TNIP1, GALE, AK1, TRAF4, TOP6BL, CHRNE,
DRAP1, ENTPD2, ARFRP1, NPPA, PSMD8, MRPS12, FZD8, SNAI1, CDK5, CD151, LRRFIP2, KDELR1, THEMIS2, PDIA3, LIPE, CINP, HIRA, RUVBL2, FAAP24, RAD9A, ATP5F1D, FUS, CDH15, PTMS, TREH,
DGKZ, ADRA1B, GCAT, STARD3, IFT57, RFX2, OPRD1, GALK1, COPE, B4GALT1, XRCC3, SELENOW, SIVA1, PTGES2, HNF4A, TOMM40, HTR6, NFKBIB, LHX5, MLLT1, SOX1, CTSD, ZNHIT1, EHBP1L1, GFUS,
APOBEC3F, TEF, TOM1L2, TNFRSF12A, DOK3, PHKG1, LLGL2, PCSK1N, LRFN4, NT5DC2, SGTA, GSTM2, KCNQ3, PIEZO1, GJA3, ELK1, HMOX2, PAPPA, ITGB6, MS4A12, SLC16A3, LYL1, PSMA7, POM121, ZBTB7B,
S100A3, CDK9, CACNA1S, NPDC1, SLC9D1, LILRA4, PDCD5, SPEF1, TOLLIP, LFNG, RPL3L, SF3B5, MYL3, KRI1, CBX6, MDFI, GSTP1, DEF8, EXD3, OSBPL7, SLC35C1, TLX1, STX10, OSTF1, WDR4,
GTF2H4, POLR2I, ABHD8, ATP8B3, BLTP2, SCARB1, INSL5, SEMA6C, POU6F2, SAMD4B, POLR2J2, H1-2, SIGLEC8, FRS3, GUCA1B, PLA2G10, RABAC1, RASGRP2, TMEM259, ACTN3, B4GALT2, KCTD5, ATXN2L, DOC2B, COL8A1,
PDLIM2, SNTG2, FBXL8, GHRH, ILK, TPSG1, GAMT, ACTL7B, SLC52A1, GFER, GPC1, EFNA2, ELP5, TPSD1, TSC22D4, PLD2, COPS7B, CHPF2, MMP17, CDK5R2, RFC2, EEF1A2, LAMTOR2, RALY, PNMT,
RNF121, GOLGA2, TP73, CDHR5, GDF2, WFDC8, RNF114, PRMT7
